Gene set: FLT1 knockdown 96h PC3
Species: Homo sapiens
Database: Enrichr library L1000 Kinase and GPCR Perturbations
Set type: genes differentially expressed after knockdown, knockout, mutation or overexpression of the named gene
Resource: https://clue.io/

Up-regulated or higher (300):
AAAS, AAGAB, ABCB9, ACAA1, ACACA, ACKR5, ACR, ADAM30, ADGRD2, ALMS1, ALX3, AOC2, APC, ARIH1, ARL4D, ARMC7, ASCC2, ASIC3, ASPHD1, ATP1B4, B3GALT2, BFSP1, BIN3-IT1, BMP3, BMP6,
BRAF, C10orf95, C1QBP, C3orf18, CACTIN, CAMKV, CATSPERZ, CCT8L2, CDKL2, CELF3, CEP152, CFAP70, CHD2, CLDN11, CLSTN3, CNKSR2, CNOT4, CNOT8, COBL, COLQ, CROCCP3, CSTF2T, CTF1, CTRB2, CTRL,
CXXC1, CYP2A13, CYRIB, DAPK2, DCLK2, DDI2, DEPP1, DHX8, DICER1, DKKL1, DLG4, DMRT1, DOHH, DPF1, EEF2, EIF4A1, ENOX2, ERCC1, ERCC8, ETV7, FAM174B, FAM182B, FAM186A, FBXO22, FBXO38,
FBXW4P1, FER1L4, FGF20, FKBP6, FLJ11710, FLJ13224, FLJ20712, FMO6P, FOXA2, FOXL2, FSCN2, FUT2, G6PC2, GAB1, GABRQ, GABRR1, GADD45B, GAK, GAPDH, GBX1, GDAP2, GDF5, GIP, GOLGA6A, GON4L,
GPLD1, GPR137, GPR6, GPR85, GRIK5, GRIN1, GRM3, GSK3A, GSTM2, GTPBP10, HAAO, HAUS5, HERC3, HEXIM1, HHAT, HOXA2, HOXA5, HOXC5, HR44, HRH3, HSD17B7, INPP4A, IQSEC1, IQSEC2, KALRN,
KCNJ9, KDM5A, KDM5C, KEAP1, KIAA0319, KIF1C, KIR2DS1, KLHL21, KRIT1, LARGE1, LATS1, LINC01711, LINC02249, LMTK1, LOC100507424, LOC145678, LOC157627, LOC644450, LRCH1, LRPAP1, LRRN2, LY6G6D, MAP2K4, MCL1, MCTP2,
MEF2A, MEX3D, MIA2, MINK1, MTFR1, MTRF1, MXD4, MYF5, MYOG, MYRIP, NDUFAF5, NENF, NFATC4, NFS1, NIPAL3, NIPBL, NKX2-5, NKX2-8, NOX5, NR3C1, NRF1, NUP214, OARD1, OPRL1, OR11A1,
OR7E24, OTOF, PAAF1, PABPC1, PARP3, PDCD6IP, PDIA2, PDYN, PELP1, PEX5, PFKL, PGK2, PHF8, PHGDH, PHTF2, PIN4, PITPNA, PKDREJ, PLCH2, PLEKHG3, PNPLA4, PPY, PRB1, PRDM10, PRDM11,
PRKACG, PRKAG1, PRKCG, PRPF6, PSMC2, PSME1, PTCH2, PTGDR, RAB40A, RAD54L2, REST, REV3L, RFPL1S, RFX7, RGS12, RIN1, RNF122, RPGRIP1, RPL13A, RPL22, RPL29, RPL4, RPL5, RPL7, RPS3A,
RSL24D1, RXRB, SAP30L-AS1, SCAND2P, SCN2B, SCTR, SDK2, SEC14L2, SEMA6C, SETD6, SH3BGRL3, SH3BP1, SIAH1, SIK2, SIRT3, SLC1A7, SLC35E2A, SLCO1A2, SLCO1C1, SNIP1, SP3P, SPAG6, SPR, SPTBN4, SPTLC3,
SSTR1, SSUH2, STAB2, SYT2, TAS2R13, TBC1D19, TBX1, TCF3, TCL6, TFAP4, TFIP11, TGFB3, THAP3, TIGD6, TMC7, TNFAIP6, TNP2, TPT1, TRAK1, TRPV5, TSHZ2, TTC38, TTTY2, TUBA1C, TULP4,
UBC, UBXN1, UNKL, UPF3A, UPK2, USP7, VPS13D, VPS39, VPS50, VPS53, WDR25, WNT2B, YAP1, ZNF175, ZNF224, ZNF236, ZNF280B, ZNF324B, ZNF335, ZNF350, ZNF384, ZNF556, ZNF692, ZXDB, ZZEF1

Down-regulated or lower (300):
AAK1 ABCD4 ACSM1 ADAM18 ADAM5 ADAMTS9 ADGB AGBL3 AMELY ANKRD26 ANKRD7 APBB1 ARMC9 ASB1 ASMT ATG10 ATP5F1C AVPR2 AZGP1P1 B4GALT7 BCKDK BORCS8 BPESC1 BPNT1 C5AR2
CCDC198 CCDC30 CCDC70 CCDC82 CCDC87 CCNK CCR3 CCR6 CD6 CDH20 CDH22 CDH8 CDK5R1 CERK CFAP43 CHRNB3 CLCA3P CLEC4M CMKLR2 CNTN5 COL19A1 COPA CRCP CRYBA1 CYP2R1
CYP2U1 DCAF7 DCC DELE1 DHODH DLGAP1 DLGAP2 DMC1 DNAH9 DNAJB12 DNM1 DRD3 E2F3 EDDM3A EEF1G EPHA5 ERAP1 ESRRB EXOC7 EXOSC1 EXTL1 F2RL3 FAM13C FASLG FCGR1A
FIP1L1 FLJ21369 FOXD3 FRMD8 FRS3 FUT7 GABRG3 GALNT8 GARNL3 GDNF GFER GFI1B GJA8 GJA9 GNAT3 GNPDA1 GP5 GP6 GRM7 GRTP1 GSTA3 H3-4 H4C6 HAP1 HCN4
HCRT HCRTR1 HDAC3 HEXA-AS1 HLA-DRB4 HLA-F-AS1 HMGCR HNRNPA3P1 HOXB8 HS3ST3B1 ID2B IFNA1 IFNA16 IFNA2 IFNA5 IFNA6 IFNA8 IGH IL17A IL2 IL3 IL9 INVS KCNAB3 KCNK13
KCNK7 KIAA0509 KIF24 KLHL1 KLHL29 KLHL4 KLRC4 KRT38 KRTAP1-3 KRTAP2-4 KRTAP9-9 KXD1 L2HGDH LBX1 LCOR LDHAL6B LINC00588 LOC100131298 LOC100287483 LOC100507164 LOC100508797 LOC400084 LOC51145 LOC729164 LRAT
LRRC14 LRRC19 LY6G6E MAGEB3 MAPRE3 MATN2 MCF2 MGAT5 MLN MORC1 MSH4 MTMR12 MTMR7 MTNAP1 MTNR1A MYL7 MYO9B NAGLU NCSTN NEK2 NGB NOCT NOL10 NOX3 NPHP1
NPY2R NRDE2 NSUN7 NT5M NUDT7 OAZ3 OPRM1 OR10C1 OR1A2 OR2B2 OR2B6 OR2H2 OR2J2 OR2W1 OR5I1 P2RY4 PANK3 PAQR4 PARD3 PAX1 PAX3 PBOV1 PCDH11X PCDH11Y PCDHA2
PCDHA9 PCDHB11 PCDHB12 PCDHGA1 PDX1 PIWIL1 POLR3F POU3F3 PPIA PPIAL4A PPP4R2 PREX2 PRKN PTMA PTPN14 PTTG2 PURG PVT1 PYCARD RAD21L1 RAD51 RARS2 RBMY2FP RCAN3 RGS6
RNF32 RPS6 RPS6KA6 S100G SAP30L SCIN SCLY SCNN1G SEMA4G SIRT4 SLC18A1 SLC25A30 SLC25A6 SLC26A10P SLC4A10 SLC5A1 SLC66A3 SMAD5-AS1 SOCS1 SOX14 SP2 SPATA31C2 SPATA31F2P SPHK2 TACR3
TAS2R16 TAS2R7 TBC1D13 TBL1Y TBX5 TCP10L3 TDRKH TEX12 TEX13B TEX41 THOC6 THPO TIMM9 TLL1 TMC6 TMEM143 TMEM161A TMF1 TNNI3K TP53AIP1 TRD TRGV5 TRPC5 TSSK1B TTLL3
UBA52 UBE2D2 ULK4 UNC93A USP22 USP27X VPS26C YME1L1 YPEL1 ZFP37 ZFR2 ZIC4 ZKSCAN1 ZNF174 ZNF180 ZNF221 ZNF234 ZNF355P ZNF391 ZNF440 ZNF442 ZNF471 ZNF674 ZNF79 ZNF81
